Silenced gene: RIMOC1
Species: Homo sapiens
Database: CM4AI KOLF21J CRISPRi Gene Perturbation Atlas, Harmonizome

Up-regulated genes (228):
BRK1, TMPRSS15, TPSB2, MYADML2, CYTL1, GTSF1, CFAP276, MRPL30, ZNF667, KRT3, B4GALNT2, COL11A2, CASP5, BGLAP, CLEC2A, RBBP8NL, CARNMT1, GLUD2, CHRDL2, SIX6, MRC1, APOL1, UPF1, CXCL16, TWIST1,
MYCT1, PNLIPRP1, TPTE, MYBPHL, RASGRP4, PCDHB8, KLHL41, FAR1, FBXO31, IDO2, XPNPEP2, CCNP, FBXL13, OR56B4, ANTXR2, C11orf86, ACOT12, GPR176, GRAP2, GADL1, FBXO39, GSTT4, OPN5, FAM9B, C12orf42,
ZCCHC12, TFF2, C5AR2, OTOP1, BDKRB1, ROPN1, GALNT5, ARHGAP19, ADAM8, MITD1, OR7A17, VSTM2A, SPRR1B, SEPTIN12, KIAA1586, TMEM63C, VSIG10L, SCN3A, HCRTR2, FOXR1, TRPC5OS, NKX6-3, GPAT2, PLCH2, SP6,
HCST, ANXA13, FAAP24, FIBIN, GNAI1, TAS2R41, UCP3, PDE6G, XCR1, SLITRK1, UBE2U, CSNK2A2IP, NXPE3, SLC2A8, CLEC14A, CYFIP2, DUSP19, ACKR2, DIO1, SPDYC, ST6GALNAC4, SAXO4, RPL3L, OXT, LOC124903233,
SLC8A3, CLDN5, TGM4, MYOM3, SH3TC1, GPR137, ANXA1, KRT222, TMEM132D, SATL1, LRRIQ4, F5, PTGS1, C8G, XKR3, POLR1B, GPR146, TICAM1, CCR6, SCGB1A1, WNT16, PLA2G4D, ARHGEF38, CARD6, CEP295NL,
GJB5, GPR62, COL10A1, ZNF750, CPA2, OXER1, SMIM45, ZNF132, OLIG2, RGPD5, TBXT, PPA2, MB21D2, BRSK2, ARSF, IRX1, WNT2, TTC24, WDFY4, WEE1, PDYN, ZNF726, APBB1, ZNRF3, GDPD3,
MPIG6B, S100A14, CNTNAP4, ETV3, TNN, PSG8, OGFRL1, MAGED1, PITX1, SBSN, GATA4, BCHE, LHX6, SLC46A3, EDDM3A, PDE6A, MST1, SLC39A12, SMARCC1, LOC124906892, PCDHGA4, TTC31, MSX1, HTR3B, LGR5,
RELN, PCDH20, LY6K, MARCOL, FOLR3, CFP, WNT9B, RNF13, SERINC5, KCNJ8, LRRC14B, HTR1B, ITGAX, TGM1, H4C14, BOC, CLDN2, PLAAT4, ZNF728, ARHGAP20, OR7D2, CXorf58, ADAMTS15, PIK3R6, BHLHA9,
YBX2, OR13G1, DOP1A, EPHB3, OR2V2, DUOX2, ERVV-1, MAEL, CDH26, PRRC2C, NEURL3, GSDMA, TBX3, DOCK3, RP1, MAGEA12, PAX7, DLX2, DCTN3, GSDMC, CBLIF, ERMN, ZNF778, SHOC2, NEUROG1,
ZMPSTE24, AKNA, ZNF831
